Gene list: vancomycin DB14969 mouse GSE7793 sample 3397
Species: Mus musculus
Database: Enrichr library Drug Perturbations from GEO
Study: GSE7793
Set type: genes differentially expressed after treatment with a drug or compound
Resource: http://www.ncbi.nlm.nih.gov/geo/

Up-regulated or higher (279):
1700001G17Rik, 1700110I01Rik, 4733401D01Rik, 4930428O21Rik, 4930556N09Rik, 4930564B12Rik, 4930573O21Rik, 4933405L10Rik, 4933415A04Rik, 6430501K19Rik, 8030431A06RIK, 9230112J17Rik, A430005L14Rik, A530030E21Rik, AA511254, Abca12, Abhd3, Acer2, Adam33, Adm, Ahcy, Ahsg, Amy2a4, Antxr2, Anxa8,
Apbb1, Aprt, Arhgap36, Arhgef12, Arhgef25, Arl8b, Armc10, Arnt2, Atp6v0e, Atraid, B230219N05Rik, BB086117, Bcl9l, Bcor, Bex2, Brd2, C1galt1c1, C1ql2, C79240, Ccdc97, Cct6b, Cct8, Cdk2, Cdr2, Cenpn,
Chrm4, Cks1b, Cln3, Clstn1, Cnot3, Cntln, Cox16, Cox6c, Cyp17a1, D3Ertd547e, D930002L09Rik, Daglb, Dazap2, Dcun1d2, Ddx1, Dera, Dhtkd1, Dhx36, Dhx40, Dlc1, Dvl1, Dysf, Ednrb, Eif3h, Eif3j1,
F8, Fam220a, Fance, Flot2, Fos, Frem1, Frmd4b, Fxr2, Gabra2, Gabra6, Gas7, Gbp2b, Gemin5, Ggnbp2, Glrx, Gltp, Gm10062, Gm10421, Gm11783, Gm14326, Gm15122, Gm17494, Gm2044, Gm4274, Gm7967,
Gmpr2, Gphr, Gpn3, Gpr101, Gpr107, Gpr34, Gpr83, Gstp1, Gstt2, H2-DMa, Hacd3, Hao2, Hdac3, Hddc2, Hmgb3, Hvcn1, Igf2os, Iglc3, Inpp5b, Itga2b, Itm2c, Jade3, Kcnab3, Kcnj14, Kdelr2,
Khdrbs3, Kif12, Kis2, Klhdc3, Krt25, Kyat3, Lao1, Large1, Lemd2, Lrfn4, Lsm12, Lsm14b, Lypd1, Lzts3, Maged1, Magoh, Mal, Man2b1, Map2k1, Mat1a, Med9, Met, Mettl17, Mettl3, Mfng,
Miip, Mir9-2hg, Mknk1, Mlst8, Mrpl48, Mrpl57, Mrps18b, Mrps33, Mxra7, Mycn, Myrip, Nagk, Nags, Napa, Ncoa7, Nifk, Nol3, Nr1d2, Nr2e3, Nrxn2, Nsmce3, Nup35, Lnpk, Osbpl1a, Pdha1,
Pdxk, Picalm, Pik3cg, Pim2, Pla2g4c, Plekhm1, Pmel, Podxl, Polr2a, Polr2m, Ppme1, Ppp1r11, Prdm4, Prdx1, Psmb7, Psmc3ip, Psmd5, Ptbp2, Pten, Rad23a, Rad51ap1, Rasa3, Rasl11b, Rbbp7, Rbm3,
Rdx, Rest, Rhcg, Rimbp2, Rlig1, Rnase2b, Rnd2, Rpl35a, Rps6ka2, Rrm1, Samd9l, Samt3, Sap30l, Sar1a, Scrn2, Sdf2, Serpinb1a, Serpinb3c, Serpinb9g, Sf3b1, Sgce, Skic2, Slc18a3, Slc25a19, Slc25a3,
Slc2a10, Slc35g3, Slc48a1, Slc6a8, Slco1c1, Smap1, Smpd2, Smpdl3b, Smtnl1, Spef1l, Sphk2, Spock1, Spop, Spryd4, Sptb, Srgn, Srp54a, Stmn2, Strn4, Sugct, Tagap1, Tbx6, Tcaf1, Tfcp2, Them7,
Tle4, Tmem129, Tmem269, Tmprss5, Tnpo2, Tpbg, Tpbpa, Tpcn1, Trdmt1, Trim30d, Trim54, Ttc5, Tubb2a-ps2, Tube1, Tubgcp3, Ucn3, Unc93b1, Uox, Usp14, Usp46os2, Vdac2, Vgll4, Wfikkn2, Xylb, Ykt6,
Zcchc10, Zcchc24, Zeb1, Zfp788

Down-regulated or lower (321):
Fads2 Ptms Pgrmc2 Cript Tifab Nt5c Ndufb2 BC022687 Gm36723 Chd6 Foxn4 Arpc1a Il10 Tbcel Prss32 Ccdc32 Zfyve19 Rgs13 Ndufc2 Nipsnap3a Eqtn Mfrp Pclo D7Ertd783e Tti2
Gls Sil1 Gja4 Hnmt Cdc5l Slc29a4 St6galnac4 Avpr1a Fbxl2 Ift22 C3 Fgd2 Reg1 Copz2 Trim28 C030040A22Rik Krt19 1810065E05Rik Map7d1 Dennd5a 6230400D17Rik Tcl1b4 Gm9054 Grin3b Pam16
Tsen54 Faim 4930453J04Rik Kpna6 Galnt4 Tarbp2 Cngb1 Hsp90ab1 Zmiz2 Ndufa9 Rptoros Lsm4 Kcnip1 Nr1h2 Ttc39c Cyb5r4 Emp3 Asxl3 Asf1b Wee1 STRA13 1700001O22Rik BC029214 Brms1l Rbm33
Ogfod3 Defb45 Tecr Dynlrb1 1700030K09Rik Wrn Ly86 Cul7 Sag Prelid2 Wdr74 1700028E10Rik Ndufaf1 5430416B10Rik Rbmx Reg2 Cyp4f18 Pabpc5 Ddit3 Tusc1 Paxip1 4930500A05Rik Cyp2c29 Ccnk Tubg1
Anapc4 Perp 5430434N17Rik Sbk1 Acvr1 Rnpep Cyp2c23 Hgs Mcm4 Stk38 Rpusd2 Per3 E130304I02Rik Rdh16 Cep83 Prkn Traf4 Fbxw21 Birc2 Aqp8 5830448L01Rik Slc37a3 Dimt1 Spcs3 Arid1a
Qki Slc22a8 Sel1l Cpn1 Fcgrt Prnp Dsn1 Thap6 Rsph10b Pcgf1 Usp39 Gars1 Arl4c 4930423K06Rik Septin5 A330001L22Rik Nxph4 6030487A22Rik Wasf2 Glb1 Trappc2l Zp1 Smo Cstf2t 4930447F24Rik
Mtmr10 E530011L22Rik Ntm Rdh10 Smyd2 Htr1b Zfand1 1500011B03Rik Arr3 Gpc4 Pde1c Atp5mj Slc39a11 Ilf2 Tsfm Sgk1 Fbxl3 Nabp2 Bcl6 Elf3 Osgin2 Pitpnm2 Nanp Calu Crygf
C86345 Abcg1 Hacl2 Nptx2 Kcnj12 Abhd11os Ube2h Egln3 4930500H12Rik F13b Csf3 Ifi27 4930480K02Rik Lxn Mrps6 Ctsb Kit C8g Pus7 Nucleolin Cap2 Rab1b Smyd3 Gabpa Pigo
Litaf Yipf3 Slc27a3 Gzma Txnrd2 Fpr2 E230032D23Rik Ackr3 Cga Kplce Bsdc1 Banf2 Scyl1 Mkrn2 Edem1 Slamf9 Foxa1 Septin9 Nop2 Mis12 Phyhipl Mpc1 Usp21 Eif2b5 Gm9706
Tmsb4x Paxbp1 Kcnq5 A130006I12Rik AA986695 Clybl Cyp1b1 Clpx Slc39a6 Taf1c Mfsd2b GM19558 Nfrkb Ssrp1 Mrfap1 Atxn2 Kif18b Cd207 Plxnb3 Syt5 A230038B01Rik Slc23a3 Cbx6 Kank2 Tob2
Btnl2 Spam1 Lpl Best2 Brinp1 Entpd1 Gm6787 Vstm5 Mmp24 Mrpl37 Morc4 Tbc1d12 Rnf111 Golim4 Tmem45a2 Mbd3l1 3021401N23Rik Abhd5 Eif4g1 Slco2b1 Snx3 4930544L18Rik Prss3 Slc40a1 Cyp2e1
Uchl3 Mvb12b Mknk2 Hmgcl Nfe2l2 Ptgr1 Elovl5 Tsn Chrd Gpatch8 Osmr Eno1b Cox15 Cyp4x1 Slc4a5 Ankrd10 Ndufb10 Gm9861 Stk26 Chrna1 B230325K18Rik Tle1 Gm14419 Hrc Arhgap1
Appl2 Def8 Kif6 Cyp2a12 LOC100504949 Prorsd1 Yipf7 Stambp Soat2 Fer1l4 Syt3 Vdac3 Snx20 Vps26b Milr1 BB283564 C4bp Itgb2 Ntrk1 Tex22 Snx4
